Gene set: Gykl1 KO mouse GSE3843 sample 154
Species: Mus musculus
Database: Enrichr library Gene Perturbations from GEO
Study: GSE3843
Set type: genes differentially expressed after knockdown, knockout, mutation or overexpression of the named gene
Resource: http://www.ncbi.nlm.nih.gov/geo/

Up-regulated or higher (315):
1200016E24RIK 3000002C10Rik 3930401B19Rik A1cf Aadac Aass Abcb4 Abhd14b Abhd3 Acaa2 Acad11 Acadl Acadm Acadvl Acot1 Acox1 Acsl1 Actn4 Adh1 Agmo Agt Agxt Ahcy AI195470 Ak3
Akr1b7 Akr1c14 Akr1c18 Aldh1b1 Aldh6a1 Aldh8a1 Aldoa Amd1 Amfr Ampd2 Amy1 Ang Ankhd1 Apob Apom Arcn1 Por Arg1 Asns Ass1 Tat Atp1b3 Atp5f1a Atp5f1b Atp5f1c
Atp5f1d Atp5mc1 Atp5pb Atp5pd Atp5po Atp6ap2 Atp6v0c Azgp1 Bckdhb Bex1 Bex4 Bnip3 Ca1 Cat Cbr1 Cbs Cd24a Cd9 Cdo1 Cebpa Chchd10 Chdh Chil3 Chil4 Chp1
Ciao2a Cited2 Cobll1 Col18a1 Cop1 Cox4i1 Cox5a Cox6a1 Cox6b1 Cps1 Cpt1b Creg1 Crlf3 Scp2 Cth Ctsz Cyb5b Cyb5r3 Cyc1 Cyp2a12 Cyp2a5 Cyp2c37 Cyp2c50 Cyp2c68 Cyp2c70
Cyp2f2 Cyp39a1 Cyp3a13 Cyp4a10 Cyp4a14 Cyp4a31 Dbi Dbt Dcaf11 Ddit4 Ddt Defb1 Depp1 Dhrs4 Dhx15 Crp Ebp Ech1 Eci2 Eef1b2 Eef2 Ehhadh Lbp Eno1b Epas1 Ephx1
Errfi1 Etfa Etfb F9 Fah Fech Fh1 Fmo5 Fn1 Foxa3 Ftl1 Ftl2-ps Gabarapl1 Gapdh Gchfr Ghitm Gjb1 Glo1 Gls2 Cycs Gm13363 Gm3579 Gm7334 Got1 Gpc3
Gpi1 Grb10 Grhpr Grina Gstm1 Gstm5 Gsto1 Gstp1 Gstt3 Gucd1 H2bc13 H2bc4 H6pd Hacd2 Hadha Hao1 Herpud1 Hhex Higd1c Higd2a Hint1 Hk1 Hmgcs2 Hnf4a Hpn
Hsd17b13 Hsd17b4 Hsdl2 Igf2 Igfbp1 Irf6 Iscu Isyna1 Itih2 Jagn1 Kel Klf1 Klf15 Klhl13 Kyat3 Lamp2 Lcat Lpin1 Lpl Mat1a Mdh1 Mdh2 Mkrn1 Mlf2 Mtarc1
Psap Mttp Ncoa4-ps Ndufa1 Ndufa3 Ndufb5 Ndufb9 Ndufc1 Ndufs2 Ndufv1 Ndufv3 Nedd4 Hrg Nrn1 Oat Oaz1 Oaz1-ps Pafah2 Pah Paics Pck1 Pcyt2 Pdcd5 Peg3 Pgam1
Pla1a Ppa1 Ppt2 Prdx3 Prpsap1 Psat1 Ptms Rab5if Rab9 Raph1 Rbbp7 Rcl1 Reep6 Retreg1 Retsat Rhag Rheb Rida Rnase4 Rnf128 Rnf5 Rpl14-ps1 Rpl37rt Rpl7a Rpl8
Rplp0 Sar1b Sds Scpep1 Sdhb Sdhd Sec23a Sec31a Sephs2 Serpina1b Serpina3n Serpina7 Serpine1 Serping1 Slc10a1 Slc16a7 Slc25a13 Slc25a15 Slc25a23 Slc25a3 Slc25a37 Slc25a4 Slc25a5 Slc27a5 Slc38a2
Slc38a4 Slc3a2 Slc7a2 Smoc1 Spink1 St3gal5 Stard10 Stk16 Suclg1 Sult2a2 Sumo3 Tdo2 Tff3 Tfr2 Tle5 Tm4sf4 Tmbim6 Tmem106b Tmem131 Tmem37 Tmem41a Tmem50a Tmt1a Tpi1 Tpp1
Trp53inp1 Ttpa Uox Uqcr10 Uqcr11 Uqcrc1 Uqcrfs1 Vdac2 Vmp1 Vnn1 Vnn3 Wbp1l Ywhag Zfpm1

Down-regulated or lower (284):
Acat1, Acsm1, Actg1, Actr3, Afm, Agpat2, Ahsg, Ahsp, Ak2, Akr1c6, Alad, Alas2, Alb, Aldh4a1, Apcs, Apex1, Apoa1, Apoa2, Apoa5, Apoc1, Apoc3, Apoc4, Aqp1, Aqp8, Arln,
Arrdc3, Asgr1, Atf5, Aurkaip1, AW112010, BC100530, Bdh1, Bex2, Bhlhe40, Bhmt, Bkgd, Blvrb, C1qa, C1s1, C4b, C8a, C8b, Ca3, Calm2, Camp, Cbx3, Ccna2, Ccnd1, Cct6a, Cd52,
Cd82, Cdkn1c, Ces2a, Ces3b, Cldn2, Cldn3, Cmas, Cnih1, Col3a1, Crot, Cryz, Ctse, Cyb5a, Cyba, Cyp1a2, Cyp2d10, Cyp3a11, Cyp3a25, Cyp3a41b, Cyp3a44, Cyp8b1, Dcxr, Eif2s3x, Eif3i, Eif4a2,
Elovl2, Elovl5, Ephx2, Ero1a, Fabp2, Fabp5, Fads1, Fads2, Fbp1, Fdx1, Fen1, Fga, Fxyd1, G0s2, G6pc1, Galk1, Gamt, Gcsh, Gk, Glrx5, Glud1, Gm10268, Gm11847, Gm13430, Gm16374,
GM19420, GM20253, Gm2710, Gm3150, GM3601, Gm5526, Gm5805, Gm6788, Gnai2, Gstt1, Gstt2, Gulo, Gzma, H19, H2-K1, H2ac23, H3f3b, Hacl1, Hadh, Hamp, Hba-a2, Hbb-b1, Hbb-b2, Hc, Hebp1,
Hgfac, Hmbs, Hmgb2, Hmgcs1, Hmgn1, Hmgn2-ps1, Hnrnpk, Hpf1, Hprt1, Hsd17b2, Hsd3b7, Ifi47, Ifitm3, Igf1, Igfals, Igtp, Inhca, Irgm2, Itih1, Itih3, Itih4, Krt18, Krt8, Kxd1, Lbr,
Lcn2, Ldha, Leap2, Lect2, Lipa, Lipc, LOC100048552, LOC630855, Lrg1, Ltf, Magoh, MARC2, Marcks, Mbl2, Mcm2, Mcm7, Meg3, Mki67, Morf4l2, Mpc1, Mpo, Msrb1, Mt1, Mt2, Myl6,
Naca, Ngp, Npepl1, Npm1, Nrep, Nsfl1c, Odc1, Ostc, Paqr9, Pcna, Pde6c, Pecr, Pemt, Pf4, Phlda1, Plac8, Plg, Plin2, Polr2l, Pon1, Ppbp, Prtn3, Psma2, Psmb10, Psme1,
Psme2, Ptma, Pxmp2, Pygl, Ranbp1, Rarres2, Rbm3, Rbp1, Rdh5, Rdh7, Rdh9, Rgcc, Rhd, Rnaset2b, Rnf125, Rpa1, Rpl22, Rpl26, Rpl3, Rpl31-ps12, Rpl34, Rpl35, Rpl38, Rpn1, Rps14,
Rps17, Rps18-ps6, Rps23, Rps27a, Rps27rt, Rps5, Rps7, Rpsa, Rrm2, Rsad2, Rtraf, S100a11, S100a8, S100a9, Sardh, Sdc1, Sec61g, Serpina1a, Serpina1c, Serpinc1, Serpinf2, Set, Sh3bgrl3, Slc13a3, Slc16a1,
Slc25a47, Slc2a2, Smoc2, Snhg8, Snrnp27, Snrpe, Snrpg, Snx17, Stfa2l1, Stfa3, Stmn1, Stra6l, Tbca, Tceal8, Tceal9, Tgtp1, Tkfc, Tmem205, Tmsb10, Tmsb4x, Tomm5, Trf, Tsc22d1, Tuba1a, Tuba1b,
Tuba4a, Tubb5, Ugt2b34, Upb1, Urah, Vbp1, Vkorc1, Xist, Ybx3
